BRD-K10882151_BO2 (inhibits RAD51)_EFO27_6.0_h_40.0_um
Homo sapiens, Harmonizome dataset LINCS L1000 CMAP Signatures of Differentially Expressed Genes for Small Molecules

Set type: small molecule perturbation
Association: gene-small molecule associations by differential expression of gene following small molecule perturbation
Measurement: gene expression by L1000 assay

Increased expression (69):
MSR1, MARCHF1, FGR, FPR1, PSPH, DYNLT3, SNX10, HPCAL1, TFPI, GNAS, FN1, HSPA6, UBE2B, KRT14, SCD, GBP2, DAB2, ZBTB16, HOPX, DPYD, DHCR24, NAMPT, TLR4, DEPP1, IPO13,
GRB10, CES2, CXCL10, HMOX1, N4BP2L1, TMEFF1, VNN1, DNAJB1, EPB41L3, WFDC1, UFM1, CLEC7A, C5AR1, KCTD12, LCP2, DSP, IKZF1, 1060P11.3, SLC1A1, ST18, FAM107A, HERPUD1, MARCHF6, CTSE, TM4SF1,
C2, RGCC, TNFSF10, AKR1C3, PTPRC, NEBL, IL15, DDIT4, COXFA4L2, ALOX5, HDGFL3, SLC11A1, PAPSS2, PECAM1, NR2F1, CTBS, LIMCH1, MXI1, MECOM

Decreased expression (62):
- OSBPL10 (oxysterol binding protein like 10)
- TMX4 (thioredoxin related transmembrane protein 4)
- TESC (tescalcin)
- TFF1 (trefoil factor 1)
- TNFAIP3 (TNF alpha induced protein 3)
- ALDH1A3 (aldehyde dehydrogenase 1 family member A3)
- CD79A (CD79a molecule)
- AURKA (aurora kinase A)
- MMP7 (matrix metallopeptidase 7)
- RELB (RELB proto-oncogene, NF-kB subunit)
- ANO1 (anoctamin 1)
- AKAP12 (A-kinase anchoring protein 12)
- SFRP4 (secreted frizzled related protein 4)
- S100P (S100 calcium binding protein P)
- PLK1 (polo like kinase 1)
- GNL3L (G protein nucleolar 3 like)
- PNN (pinin, desmosome associated protein)
- FRZB (frizzled related protein)
- SRSF6 (serine and arginine rich splicing factor 6)
- VCAN (versican)
- HBD (hemoglobin subunit delta)
- HMGB2 (high mobility group box 2)
- CDC20 (cell division cycle 20)
- NFKBIA (NFKB inhibitor alpha)
- PARP2 (poly(ADP-ribose) polymerase 2)
- LGALS1 (galectin 1)
- RHOBTB3 (Rho related BTB domain containing 3)
- ANXA6 (annexin A6)
- DLGAP5 (DLG associated protein 5)
- RCAN2 (regulator of calcineurin 2)
- CCND1 (cyclin D1)
- FADS2 (fatty acid desaturase 2)
- MMP9 (matrix metallopeptidase 9)
- TFF3 (trefoil factor 3)
- GREM1 (gremlin 1, DAN family BMP antagonist)
- PTCH1 (patched 1)
- NT5E (5'-nucleotidase ecto)
- HOXC6 (homeobox C6)
- NPIPB3 (nuclear pore complex interacting protein family member B3)
- F3 (coagulation factor III, tissue factor)
- ODC1 (ornithine decarboxylase 1)
- MATN2 (matrilin 2)
- DLK1 (delta like non-canonical Notch ligand 1)
- SFRP1 (secreted frizzled related protein 1)
- HNRNPL (heterogeneous nuclear ribonucleoprotein L)
- RAD23B (RAD23 nucleotide excision repair protein B)
- PROM1 (prominin 1)
- NEK2 (NIMA related kinase 2)
- GRWD1 (glutamate rich WD repeat containing 1)
- MS4A1 (membrane spanning 4-domains A1)
- TCN1 (transcobalamin 1)
- CA1 (carbonic anhydrase 1)
- SLC30A1 (solute carrier family 30 member 1)
- SLC7A5 (solute carrier family 7 member 5)
- CCNA1 (cyclin A1)
- NUP98 (nucleoporin 98 and 96 precursor)
- CARD10 (caspase recruitment domain family member 10)
- PHLDA1 (pleckstrin homology like domain family A member 1)
- CD19 (CD19 molecule)
- EZR (ezrin)
- ALCAM (activated leukocyte cell adhesion molecule)
- DKK1 (dickkopf Wnt signaling pathway inhibitor 1)
